Gene list: fludroxycortide-3679
Species: Homo sapiens
Database: Enrichr library Old CMAP
Set type: genes differentially expressed after treatment with a drug or compound
Resource: http://www.broadinstitute.org/cmap/

Up-regulated or higher (100):
- ACAN (aggrecan)
- ADAM5 (ADAM metallopeptidase domain 5 (pseudogene))
- ADGRG1 (adhesion G protein-coupled receptor G1)
- ADH1B (alcohol dehydrogenase 1B (class I), beta polypeptide)
- AKAP12 (A-kinase anchoring protein 12)
- AKR1C4 (aldo-keto reductase family 1 member C4)
- ANGPTL4 (angiopoietin like 4)
- APOBEC1 (apolipoprotein B mRNA editing enzyme catalytic subunit 1)
- APOC4 (apolipoprotein C4)
- ATP10A (ATPase phospholipid transporting 10A (putative))
- ATP5MC2 (ATP synthase membrane subunit c locus 2)
- BAAT (bile acid-CoA:amino acid N-acyltransferase)
- CAMK2B (calcium/calmodulin dependent protein kinase II beta)
- CBL (Cbl proto-oncogene)
- CCDC85B (coiled-coil domain containing 85B)
- CCL21 (C-C motif chemokine ligand 21)
- CDK5R2 (cyclin dependent kinase 5 regulatory subunit 2)
- CEBPD (CCAAT enhancer binding protein delta)
- CHI3L2 (chitinase 3 like 2)
- CLEC4A (C-type lectin domain family 4 member A)
- CNGB1 (cyclic nucleotide gated channel subunit beta 1)
- CPN2 (carboxypeptidase N subunit 2)
- CREBZF (CREB/ATF bZIP transcription factor)
- CTRB2 (chymotrypsinogen B2)
- DUSP1 (dual specificity phosphatase 1)
- DYNC1LI2 (dynein cytoplasmic 1 light intermediate chain 2)
- EFNB2 (ephrin B2)
- EFNB3 (ephrin B3)
- EMILIN2 (elastin microfibril interfacer 2)
- FLT1 (fms related receptor tyrosine kinase 1)
- GIMAP6 (GTPase, IMAP family member 6)
- GRIK5 (glutamate ionotropic receptor kainate type subunit 5)
- GRM4 (glutamate metabotropic receptor 4)
- H2AC15 (H2A clustered histone 15)
- H2BC14 (H2B clustered histone 14)
- HCFC1 (host cell factor C1)
- IFT140 (intraflagellar transport 140)
- IGHD (immunoglobulin heavy constant delta)
- IGLL1 (immunoglobulin lambda like polypeptide 1)
- IL22RA1 (interleukin 22 receptor subunit alpha 1)
- IL32 (interleukin 32)
- IL6R (interleukin 6 receptor)
- IRF4 (interferon regulatory factor 4)
- IRS2 (insulin receptor substrate 2)
- IVL (involucrin)
- JADE2 (jade family PHD finger 2)
- KCNJ15 (potassium inwardly rectifying channel subfamily J member 15)
- KCNMB1 (potassium calcium-activated channel subfamily M regulatory beta subunit 1)
- KRT7 (keratin 7)
- LAIR2 (leukocyte associated immunoglobulin like receptor 2)
- LOC100287008
- LOC100289420
- LYL1 (LYL1 basic helix-loop-helix family member)
- MATN3 (matrilin 3)
- MGAT5 (alpha-1,6-mannosylglycoprotein 6-beta-N-acetylglucosaminyltransferase)
- MST1 (macrophage stimulating 1)
- MT1F (metallothionein 1F)
- MT1H (metallothionein 1H)
- MT1X (metallothionein 1X)
- MUC3B (mucin 3B, cell surface associated)
- MYCL (MYCL proto-oncogene, bHLH transcription factor)
- NAV2 (neuron navigator 2)
- NCR2 (natural cytotoxicity triggering receptor 2)
- NDOR1 (NADPH dependent diflavin oxidoreductase 1)
- NFKBIB (NFKB inhibitor beta)
- NLRP3 (NLR family pyrin domain containing 3)
- NNMT (nicotinamide N-methyltransferase)
- NRN1 (neuritin 1)
- NRXN3 (neurexin 3)
- OBSCN (obscurin, cytoskeletal calmodulin and titin-interacting RhoGEF)
- OR2F1 (olfactory receptor family 2 subfamily F member 1)
- PAPPA2 (pappalysin 2)
- PAX5 (paired box 5)
- PER1 (period circadian regulator 1)
- PER2 (period circadian regulator 2)
- PEX16 (peroxisomal biogenesis factor 16)
- PLCB1 (phospholipase C beta 1)
- PLSCR2 (phospholipid scramblase 2)
- PPIL2 (peptidylprolyl isomerase like 2)
- RAB5C (RAB5C, member RAS oncogene family)
- SCD (stearoyl-CoA desaturase)
- SCNN1A (sodium channel epithelial 1 subunit alpha)
- SFTPB (surfactant protein B)
- SLC24A2 (solute carrier family 24 member 2)
- SLC25A30 (solute carrier family 25 member 30)
- SNAP25 (synaptosome associated protein 25)
- SOX15 (SRY-box transcription factor 15)
- SPANXC (SPANX family member C)
- STAT5A (signal transducer and activator of transcription 5A)
- TK2 (thymidine kinase 2)
- TMPRSS6 (transmembrane serine protease 6)
- TP53I11 (tumor protein p53 inducible protein 11)
- TRIM29 (tripartite motif containing 29)
- TRMT1 (tRNA methyltransferase 1)
- VAV3 (vav guanine nucleotide exchange factor 3)
- ZBTB7A (zinc finger and BTB domain containing 7A)
- ZFP64 (ZFP64 zinc finger protein)
- ZNF549 (zinc finger protein 549)
- ZSCAN2 (zinc finger and SCAN domain containing 2)
- ZSWIM1 (zinc finger SWIM-type containing 1)

Down-regulated or lower (100):
- APH1B (aph-1B gamma-secretase subunit)
- KIF13A (kinesin family member 13A)
- PCOTH (prostate and testis expressed opposite C1QTNF9B and MIPEP)
- LYPD3 (LY6/PLAUR domain containing 3)
- OR7E156P (olfactory receptor family 7 subfamily E member 156 pseudogene)
- CLDN14 (claudin 14)
- ODZ3
- GJA8 (gap junction protein alpha 8)
- CDHR2 (cadherin related family member 2)
- EXOC5 (exocyst complex component 5)
- SH3GL2 (SH3 domain containing GRB2 like 2, endophilin A1)
- NFKBIL1 (NFKB inhibitor like 1)
- LRRC61 (leucine rich repeat containing 61)
- RPL13P5 (ribosomal protein L13 pseudogene 5)
- PCSK7 (proprotein convertase subtilisin/kexin type 7)
- GBX2 (gastrulation brain homeobox 2)
- H3C3 (H3 clustered histone 3)
- DAGLA (diacylglycerol lipase alpha)
- RHOBTB2 (Rho related BTB domain containing 2)
- EDC3 (enhancer of mRNA decapping 3)
- MTMR12 (myotubularin related protein 12)
- TMEM212 (transmembrane protein 212)
- CABYR (calcium binding tyrosine phosphorylation regulated)
- FZD8 (frizzled class receptor 8)
- ADAM15 (ADAM metallopeptidase domain 15)
- ALOX12P2 (arachidonate 12-lipoxygenase pseudogene 2)
- RUNDC3B (RUN domain containing 3B)
- SMO (smoothened, frizzled class receptor)
- LRRK1 (leucine rich repeat kinase 1)
- NIPAL2 (NIPA like domain containing 2)
- CNTRL (centriolin)
- B3GNT2 (UDP-GlcNAc:betaGal beta-1,3-N-acetylglucosaminyltransferase 2)
- DBF4B (DBF4B-CDC7 kinase regulatory subunit)
- CA9 (carbonic anhydrase 9)
- CEP295 (centrosomal protein 295)
- IL22 (interleukin 22)
- SYCP2 (synaptonemal complex protein 2)
- BTBD8 (BTB domain containing 8)
- CA5BP1 (carbonic anhydrase 5B pseudogene 1)
- IFI6 (interferon alpha inducible protein 6)
- FAM110B (family with sequence similarity 110 member B)
- SMPDL3B (sphingomyelin phosphodiesterase acid like 3B)
- TUT1 (terminal uridylyl transferase 1, U6 snRNA-specific)
- SLC20A2 (solute carrier family 20 member 2)
- GJC1 (gap junction protein gamma 1)
- GMEB1 (glucocorticoid modulatory element binding protein 1)
- GPR19 (G protein-coupled receptor 19)
- ZNF219 (zinc finger protein 219)
- CCS (copper chaperone for superoxide dismutase)
- IL33 (interleukin 33)
- GPRASP1 (G protein-coupled receptor associated sorting protein 1)
- OR1D2 (olfactory receptor family 1 subfamily D member 2)
- MRNIP (MRN complex interacting protein)
- KLHL25 (kelch like family member 25)
- TBC1D17 (TBC1 domain family member 17)
- UGGT2 (UDP-glucose glycoprotein glucosyltransferase 2)
- PTPRU (protein tyrosine phosphatase receptor type U)
- LIME1 (Lck interacting transmembrane adaptor 1)
- PLD3 (phospholipase D family member 3)
- CTC1 (CST telomere replication complex component 1)
- MYO1D (myosin ID)
- PLBD1 (phospholipase B domain containing 1)
- H2BC11 (H2B clustered histone 11)
- ADCY6 (adenylate cyclase 6)
- TEP1 (telomerase associated protein 1)
- ESM1 (endothelial cell specific molecule 1)
- MFSD11 (major facilitator superfamily domain containing 11)
- PLAU (plasminogen activator, urokinase)
- ARHGEF28 (Rho guanine nucleotide exchange factor 28)
- NPFFR1 (neuropeptide FF receptor 1)
- TAGLN3 (transgelin 3)
- FMO4 (flavin containing dimethylaniline monoxygenase 4)
- CNIH3 (cornichon family AMPA receptor auxiliary protein 3)
- ATG16L1 (autophagy related 16 like 1)
- GNL3LP1 (G protein nucleolar 3 like pseudogene 1)
- UAP1L1 (UDP-N-acetylglucosamine pyrophosphorylase 1 like 1)
- CDON (cell adhesion associated, oncogene regulated)
- KDELR1 (KDEL endoplasmic reticulum protein retention receptor 1)
- DSCAM (DS cell adhesion molecule)
- KCTD20 (potassium channel tetramerization domain containing 20)
- GTF2H4 (general transcription factor IIH subunit 4)
- RNF25 (ring finger protein 25)
- PCOLCE (procollagen C-endopeptidase enhancer)
- ACADS (acyl-CoA dehydrogenase short chain)
- HOXB2 (homeobox B2)
- P2RX4 (purinergic receptor P2X 4)
- ZNF254 (zinc finger protein 254)
- ARAF (A-Raf proto-oncogene, serine/threonine kinase)
- MON1B (MON1 vesicular trafficking associated B)
- NUDT2 (nudix hydrolase 2)
- TNFSF15 (TNF superfamily member 15)
- MEGF8 (multiple EGF like domains 8)
- ZNF778 (zinc finger protein 778)
- CLDN4 (claudin 4)
- RPRM (reprimo, TP53 dependent G2 arrest mediator homolog)
- CLBA1 (clathrin binding box of aftiphilin containing 1)
- MAN2C1 (mannosidase alpha class 2C member 1)
- GNG7 (G protein subunit gamma 7)
- PGP (phosphoglycolate phosphatase)
- LIMD2 (LIM domain containing 2)
